KLF3 KO MOUSE GSE35592 CREEDSID GENE 2672 DOWN
Mus musculus (genes given as human orthologs), ChEA3 benchmark signatures

Content: genes that go down after a single transcription factor is knocked out, knocked down or overexpressed (GEO study)

Genes (180):
ABCB4 AEBP1 ALOX12 AMOT ANGPT1 AQP1 AQP12A AQP9 ATP2A3 BBS7 BIN2 BMP2 BRAF BTNL10P CCR3 CD226 CD36 CD5L CELA3B CENPT CHST11 CLEC1B CMAHP CNN2 COL6A3
COPS2 COX6B2 CRTC3 CTSF CUEDC1 DAPK2 DAPP1 DCAF12 DCAF6 DDX3Y DENND2B DNAJB2 DOK1 DUSP16 DZIP1 EEF2K F2RL2 F2RL3 FBXW5 FHL1 FLI1 FNIP2 FOSB GADD45A GALNT1
GCSAM GFAP GLCCI1 GNAZ GP1BA GP5 GP9 GPR65 GRAP2 GSTM5 GUCY1B1 GVINP1 H4C12 HIF3A HPGD HTRA2 IFNL2 IKBKG INTS6L IQSEC1 IRAG1 ITGA2B ITGA6 ITGB3 JUN
KCNJ5 KDM5D KLF2 KMT5C LAT LDLRAD4 LRRC4 LTB4R2 LY6G6F LY86 LYVE1 MACF1 MAF MAPK6 MED12L MMRN1 MOB3C MPC2 MPL MUC13 MUC20 MYCT1 MYL9 MYOM1 N4BP2
NAALADL2 NINL NLK NPHP1 NRGN P2RX1 PBX3 PDE3A PDE5A PF4 PHLDA3 PIK3CG PIK3R1 PKHD1L1 PLAAT3 PLEK PPBP PPM1E PPP1R13B PRKCA PRKCQ PRNP PROKR1 PROS1 PTPRJ
RAB27B RASA3 RASGRP2 RGS10 RGS18 RO60 RSU1 RUNX1T1 RYR2 SAP30L SCAMP1 SEPTIN1 SERPINB10 SERPINB2 SERPINE2 SLAMF1 SLC2A3 SLC30A1 SLC35D3 SLC4A5 SLC6A3 SLC6A4 SNRPD1 SRGN SRY
ST7 STK10 STON2 SUSD4 TAC1 TAF9B TBXAS1 THBS1 TIMD4 TIMM21 TIMP3 TMEM258 TMEM40 TMEM86B TMOD3 TNFSF14 TNIK TRAF5 TREML1 TRPC6 TSPAN18 TSPAN2 TSPAN32 TUBA8 UTY
VSIG4 VWF YPEL4 YPEL5 ZYX
